Gene set: CPC006 HT29 24H-pnu 74654-80.0
Species: Homo sapiens
Database: Enrichr library LINCS L1000 Chem Pert
Set type: genes differentially expressed after treatment with a drug or compound
Resource: https://clue.io/

Up-regulated or higher (94):
CASP1 TCF7 PPP1R14B IFT81 FAM149B1 CDH3 LDLRAP1 NR0B2 LPAL2 KRT8P12 ADH5 PLXNA1 DNAH9 PMM2 CDX4 COL8A2 ERC2 BCLAF1 LAMP5 SPN RPAIN SNCA OGT KRT4 SGF29
ASRGL1 SSTR3 EZR SLC30A10 HEY1 RPL31 LST1 CUL4B SLC3A2 NR0B1 IDS ADAM12 APOE C2CD5 CBLL1 EPAS1 C5 AKAP13 FBXO11 SLC38A7 RBM42 SLC22A1 DCAF10 DKFZP434C153 BCL7A
HOMER2 CEP76 CDC42BPA CPSF7 DTL CEP104 CYP2W1 NEU2 CCL25 LINC00574 FAT2 KRT5 ITGB2 SPPL2B STX1A H2BC4 ERLIN1 ARHGEF4 LMO4 EFCAB11 SQLE UGCG ATRAID ATXN2L PHGDH
COL4A3 RFPL2 SIKE1 COPZ1 CDHR1 PEA15 ANKRA2 SEC22B NQO2 MIA2 EDA2R TCERG1 RPL18 PLXDC1 RFX1 ARIH1 ABR EIF2B3 CPA4

Down-regulated or lower (82):
- ACOX3 (acyl-CoA oxidase 3, pristanoyl)
- ADAM28 (ADAM metallopeptidase domain 28)
- ADGRE3 (adhesion G protein-coupled receptor E3)
- AFP (alpha fetoprotein)
- AGK (acylglycerol kinase)
- AMDHD2 (amidohydrolase domain containing 2)
- ANGPT2 (angiopoietin 2)
- ARHGAP28 (Rho GTPase activating protein 28)
- ARL4C (ARF like GTPase 4C)
- ARTN (artemin)
- ASIC2 (acid sensing ion channel subunit 2)
- ATF4 (activating transcription factor 4)
- AURKA (aurora kinase A)
- BCAT1 (branched chain amino acid transaminase 1)
- BHLHE40 (basic helix-loop-helix family member e40)
- BLK (BLK proto-oncogene, Src family tyrosine kinase)
- CA12 (carbonic anhydrase 12)
- CALCRL (calcitonin receptor like receptor)
- CASKIN2 (CASK interacting protein 2)
- CCL5 (C-C motif chemokine ligand 5)
- CES3 (carboxylesterase 3)
- CHEK2 (checkpoint kinase 2)
- CHRNA5 (cholinergic receptor nicotinic alpha 5 subunit)
- CIB2 (calcium and integrin binding family member 2)
- CLDN11 (claudin 11)
- CLEC4A (C-type lectin domain family 4 member A)
- CLTC (clathrin heavy chain)
- CNOT4 (CCR4-NOT transcription complex subunit 4)
- COLGALT2 (collagen beta(1-O)galactosyltransferase 2)
- CTRL (chymotrypsin like)
- CYP4F8 (cytochrome P450 family 4 subfamily F member 8)
- DDX3X (DEAD-box helicase 3 X-linked)
- DLGAP1 (DLG associated protein 1)
- DOP1A (DOP1 leucine zipper like protein A)
- DPM3 (dolichyl-phosphate mannosyltransferase subunit 3, regulatory)
- DUSP3 (dual specificity phosphatase 3)
- E2F4 (E2F transcription factor 4)
- EGFR (epidermal growth factor receptor)
- EHMT1 (euchromatic histone lysine methyltransferase 1)
- EPS8 (EGFR pathway substrate 8, signaling adaptor)
- FLJ42627 (uncharacterized LOC645644)
- GAP43 (growth associated protein 43)
- GM2A (ganglioside GM2 activator)
- GNAS (GNAS complex locus)
- GPLD1 (glycosylphosphatidylinositol specific phospholipase D1)
- GPX1 (glutathione peroxidase 1)
- HDAC6 (histone deacetylase 6)
- IGFBP1 (insulin like growth factor binding protein 1)
- IQGAP1 (IQ motif containing GTPase activating protein 1)
- ITGB3 (integrin subunit beta 3)
- KAT6A (lysine acetyltransferase 6A)
- KIF14 (kinesin family member 14)
- LAGE3 (L antigen family member 3)
- LSR (lipolysis stimulated lipoprotein receptor)
- MELK (maternal embryonic leucine zipper kinase)
- MTCL1 (microtubule crosslinking factor 1)
- MYDGF (myeloid derived growth factor)
- MYL9 (myosin light chain 9)
- NAXD (NAD(P)HX dehydratase)
- NOS3 (nitric oxide synthase 3)
- NR2F6 (nuclear receptor subfamily 2 group F member 6)
- PMPCA (peptidase, mitochondrial processing subunit alpha)
- PNLIPRP2 (pancreatic lipase related protein 2 (gene/pseudogene))
- RAI14 (retinoic acid induced 14)
- RARB (retinoic acid receptor beta)
- RBM6 (RNA binding motif protein 6)
- REEP5 (receptor accessory protein 5)
- RHOV (ras homolog family member V)
- SESN1 (sestrin 1)
- SPAG7 (sperm associated antigen 7)
- ST3GAL6 (ST3 beta-galactoside alpha-2,3-sialyltransferase 6)
- SYPL1 (synaptophysin like 1)
- TARBP1 (tRNA guanosine 2 -O-methyltransferase TARBP1)
- TM9SF3 (transmembrane 9 superfamily member 3)
- TNIP1 (TNFAIP3 interacting protein 1)
- TP53BP1 (tumor protein p53 binding protein 1)
- TXNL4B (thioredoxin like 4B)
- WASF3 (WASP family member 3)
- ZNF586 (zinc finger protein 586)
- ZNF821 (zinc finger protein 821)
- ZNF83 (zinc finger protein 83)
- ZNF862 (zinc finger protein 862)
